Set: KDR knockdown 96h MCF7
Species: Homo sapiens
Database: Enrichr library L1000 Kinase and GPCR Perturbations
Set type: genes differentially expressed after knockdown, knockout, mutation or overexpression of the named gene
Resource: https://clue.io/

Up-regulated or higher (300):
PHAF1, PMS2P4, MEAK7, AKT2, NLRP3, SOCS1, INPP5B, CNGB3, MYO7B, TRMT44, GM2A, HABP4, TTC27, KANSL3, VWA7, DCLK2, MAGEB2, CD244, RARB, SLC66A3, CDKL5, CD1A, CD300C, MCPH1, SYCE1L,
BMP8B, NSUN6, RPL13A, GABRB2, TRPC3, PRPS1L1, JPH3, NSUN7, KTN1, NACA2, MYO15A, AKAP8L, ZIC4, USP46, RAB8A, SH3BP2, ZNF451, NOS3, ZNF263, RRN3P1, TEX13B, TSKS, SRD5A3, HTR7, FCGR2C,
LOC100131510, INSR, ZFYVE9, SCARB1, DPF3, MYEF2, TEX15, MAU2, ACRV1, ERCC4, ZSCAN12, NEUROD4, GFOD3P, KLHL25, RAB35, BRSK2, H2BC15, PKNOX1, CCL24, PATJ, APBB2, ESS2, UBE2A, FBXO11, CDKL2,
REPS1, SCNN1D, LOC100507164, CST8, AFF2, PRM1, GOLGA6A, SPPL2B, DCC, SBF1, AFG2B, FSCN3, ACSL6, PBRM1, ATG16L1, APAF1, TAF1C, USP27X, GSG1, CYSLTR1, UBC, ZMAT5, C3orf18, RBMS2, TEF,
PDAP1, PRKACG, DCAF4, NDST1, AMELY, CNR1, PCDHB1, MUC6, SLIT1, BRDT, SLC4A3, ELK1, FBXW10B, GRIP1, FLJ13224, NAALADL1, P2RX6, UBAP2L, PKM, EIF2AK2, TNP1, ZNF7, CDADC1, IZUMO4, ANKS1A,
RPS2P45, CTIF, RAB33B, PER1, MYT1, SOCS7, H4C7, ZNF280B, AAGAB, RPL35A, PLA2R1, FNDC8, SNTG2, CRTC1, NOVA2, CATSPERG, TSC22D3, WNT1, TLK1, PCNX2, SLC12A4, ZNF614, DLG1, UBE2D2, DOCK5,
NRDE2, SPATA1, UBE2I, FZD8, GNA14, COL4A3, MCF2, ACTL7B, STAT2, ATXN3L, R3HCC1L, FLJ21369, OGFR, PCDHGA8, RPL8, ZNF3, PI4KA, LOC441601, C8orf44, KLHDC3, TAS2R7, TTLL1, ESR2, TEX28, HNRNPH2,
IQSEC1, LINC00588, LILRP2, ATXN7L3B, ZNF174, LOC730227, MIP, FCGR1BP, HES2, TRIM2, SYNGR4, POLDIP3, ZNF224, MRPS15, EGF, WNT3, CBX6, CDKN2D, ZNF335, RPF1, ERC2-IT1, PDCL, GJA5, CLTCL1, LOC145678,
RPL7, BTBD8, RFXAP, KIR3DX1, SCNM1, HSPA12A, DTX3, MIF, ZNF749, ADCY9, ARMCX4, GPR75, PYGO1, MTNR1B, ZKSCAN4, ZKSCAN8, XRCC4, TRPC5, CA5BP1, ZPR1P1, PDPK1, TEX41, KPNA5, KIR3DS1, SMYD2,
BMP6, ZNF23, VPS53, ZNF778, DUSP21, CCDC22, HIGD1B, NOSIP, NHLH2, MAP2K7, TMEM259, SNCG, HSF2, ITGB1BP1, GORASP2, USP34, TCP10L, SLC4A1AP, MBTD1, DSTYK, SPANXC, MYO16, RAB14, DOK2, TBC1D2B,
TNP2, ACTL7A, ATF7, ADRB1, POM121L2, ZC3H7B, SMAD6, KRTAP1-1, NACA4P, DKKL1, PHC3, MUSK, PDZD7, UST, OR2B6, SPON2, F2RL2, LOC441204, MTSS1, BLK, TOX4, H1-1, FAM106A, CDC14A, COX5B,
CCDC70, ZNF132, ANKRD40CL, ARIH1, AK2, NPY2R, ST3GAL2, ZFP2, CACNA1G, PHKG1, SHCBP1L, EFNA2, ARR3, ZDHHC11, APPL1, MAST1, ROS1, YARS2, FZD9, IL2, IFNA6, SBNO1, ADAM3A, KCND2, CMKLR2

Down-regulated or lower (300):
TRIP11, SGCB, KRT19P2, MAML3, SMIM2, GNAT3, IFNA16, TTC22, CCDC121, RGS17, PUS1, FH, ACOXL, AKT1, TPM4, THNSL1, TUBA8, RNF220, IL13, CDH20, TMEM94, FBXO4, RRH, SOX30, BTC,
ACOX3, PRDM9, MPPED1, AKIRIN2-AS1, SNTB2, GUCY2F, CSN1S1, GLRA3, CRHR2, TMPRSS2, ZNF234, COL19A1, ZNF80, WRNIP1, NHP2, F2RL3, PART1, TMEM156, KNL1, TPI1, HIGD2A, CDC25A, SLC16A8, PRX, TAF4,
SRCAP, PDE6A, MAGEC3, H2AC4, ANAPC1, KCNC2, ROM1, PARP1, PCDH11X, SDHB, GFM1, SEC24C, LGALS13, SHPK, CRYGB, RPL17, SMO, LAMA4, HDGF, PAPOLB, IFNA7, BMP3, ALG12, LRRC37BP1, KYAT1,
RPS8, MBD3, IFNA21, RRP8, CHAT, PRO2012, RPN1, CD5L, SPDEF, PLEKHG6, RAVER2, CYP3A43, AVIL, TFAM, GSN-AS1, DDX23, RPL35, ATP5MC2, TACO1, SIGLEC8, ATP11A, MAGEB4, ZNF384, CHMP4A, TPT1P8,
ZNF385D, CEP250, SARS2, FMO6P, COX10, ZFPL1, RPS25, ZNF613, HAND2, SIGLEC5, OR7E87P, CCDC9, GJA9, ZNF281, FRAS1, WDR55, MROH9, CD40LG, CCDC144A, CELF3, H4C1, ECH1, NDUFS3, GGTLC2, BAIAP2L2,
QTMAN, FOXP3, MTMR10, SOX14, ZNF528, TUBA3C, LOC729164, MASP1, PSPN, MYBPC3, FCN2, C9orf40, LYPLA2P1, IFNA17, PAX4, WDR4, BBC3, IL5RA, ITGB1, KCNA10, EBNA1BP2, BIN3-IT1, ANKRD36BP2, GPR173, HAUS4,
OR1F2P, ADRB3, PCYT2, DIAPH3, B4GALT7, PHB2, NCAPH2, YIF1B, PUF60, LIG3, ZNF219, LPCAT3, TAS2R13, HOXC13, ZNF574, ENTPD2, USH2A, HPS1, OR10H2, IFNW1, CBLL1, PAXBP1, CCNI, RPP25, CFAP68,
HNRNPA3P1, ASIC1, NCLN, SLC31A1, RAX, TIA1, FAM224A, STAMBPL1, C13ORF41, JPT2, PDX1, TMPRSS5, MYC, RPS6KA1, OR6A2, NOX3, RAD23A, U2AF2, PCDHB8, CRYBG2, HCFC1, RFX3, BRF1, TRAM2, HMG20B,
TIMELESS, MAST2, ASIC3, CPLX2, OR7A17, PAPPA2, GABRG3, KCNH1, IKZF2, MECR, CHRNE, PSMC5, C14ORF56, GIT1, ATP1B4, BNIP3, KIAA0087, GPR107, TBX4, ZNF460, PIGO, ELK4, CCN6, GNAT1, CFAP410,
TTC1, FSHR, FETUB, TRMO, PPEF2, RPL12, RPLP1, CDH12, CHRNA5, IFNA8, PHLDA1, NAT10, PRSS23, RAD51B, OR3A3, TONSL, ACADS, ESRRA, TAL1, ITGB3, SLC35A1, SNRPF, ADM2, PCDHGA11, UBA52,
CNTN5, TRPA1, COX8A, PAK4, MKS1, DELEC1, PLK3, NPY4R, EIF2B1, GUCA1B, POMT2, MBOAT7, NAGLU, JAK3, TCL1B, SLC6A6, SLC25A5, CLSPN, SLC10A1, HCG4B, APOL5, TRMT61A, MAN1B1, FAM182A, UNC93A,
PICK1, SCAND2P, CAPZB, EXD3, EREG, TRIM15, B4GALT2, GARNL3, SIRT5, AP1B1, CATR1, RNF185, MGC4859, IGHG1, MPL, SLC25A30, RNPEPL1, MCM6, SKIC2, XCR1, ACOT11, BPESC1, NYX, EYA3, ULK4
